Organism: Homo sapiens
Source: Harmonizome dataset CMAP Signatures of Differentially Expressed Genes for Small Molecules
Set type: small molecule perturbation
Association: gene-small molecule associations by differential expression of gene following small molecule perturbation
Measurement: gene expression by microarray

Increased expression (99):
ADAM10 AGMAT AKAP5 ALDH1L1 AMBRA1 ASTN2 ATP5F1C ATP9A BBC3 BMP2 C1orf116 C1QL1 CALD1 CEP152 CHRNA4 CHRNE CHST8 CLSTN3 CNOT4 COX6A2 CPEB1 CPLANE1 CPT1A CYP2B7P DEPP1
DOCK6 DOK1 EEA1 EGFR ELOVL5 ENTPD4 FOXG1 G3BP1 GFER GGA2 GNG4 GPR161 GPR25 ICOSLG IGHMBP2 IRF4 LRRC75B MAPRE2 MAPRE3 MC1R MFAP3L MICOS10P1 MMP25 MST1 MUC3A
NCAPH2 NDNF NF2 NKX3-2 NPHS2 NPTX1 NR4A3 NRF1 OGFR OR12D2 PATJ PCDH1 PDLIM7 PGM5 PI4KB PIP5K1A RAB27B RAB2A RDH5 RGS17 RHBDD3 RIBC2 RNF122 SAYSD1 SCARB2
SMR3A SORBS1 SPACA9 SPSB3 ST6GALNAC4 TAF9B TFAP4 TINAGL1 TM2D1 TOP6BL TOX4 TRAIP TRANK1 TRIM22 TTLL1 TTLL3 UBR4 ZBTB7A ZMIZ2 ZNF268 ZNF41 ZNF675 ZNF74 ZSCAN18

Decreased expression (98):
APOL6, PDE6C, TONSL, LRCH1, SLC7A9, LIPG, GPR157, FKBP5, ADTRP, FAM110B, AEN, KRT31, NSUN6, MRPL44, GJA8, ICAM5, FBXW4P1, SCRT1, PDZK1, MRAS, GAL3ST4, AURKC, NIPAL2, PXMP4, NCALD,
TFEB, HROB, TENT5C, GRTP1, ZNF362, IFT56, ELAVL2, PRELID3A, FZD10, MAP3K7CL, PAIP2B, IFT70A, ACBD4, SULT2B1, PRSS22, OR3A3, CEL, TRMT9B, ANKFY1, ELP3, DPY19L1P1, BTF3P11, SYCP2, ZNF573, DGCR5,
PRR4, CCDC181, OVGP1, H2BC15, CLIC3, H4C5, FLI1, EN2, SLC9A2, ABCC2, STIM1, VPS50, AADAC, GK2, H3C8, TFDP3, GPR85, PCDHGB5, CNGB3, TNFRSF13B, IFT81, MANEA, PDE6B, FAM131B, CD74,
SCN10A, VN1R1, ADAM15, ASPHD1, COBL, TNFAIP3, ZNF37BP, SCD5, MINDY1, BRINP2, AIM2, ARHGEF17, TIAM2, ABCA8, TSNAXIP1, CHRDL1, TMEM74B, MS4A6A, PIPOX, OBSCN, ETAA1, CLTCL1, CD80

Set: estradiol-5910
